Set: GSE60691 0 V 1 GLUTAMINE MOUSE
Species: Mus musculus
Database: Enrichr library RummaGEO DrugPerturbations 2025
Study: GSE60691
Set type: genes differentially expressed after treatment with a drug or compound
Resource: https://rummageo.com/

Up-regulated or higher (141):
Abcd4, Acsl4, Actr2, Adamts20, Aggf1, Ampd3, Angptl2, Ap3s2, Aph1b, Arap1, Arf5, Arfip1, Arhgap26, Arhgap9, Arhgef17, Arl6ip5, Arln, Bcl10, Bloc1s4, Btbd1, Catsperz, Ccdc159, Ccnq, Coa5, Cpped1,
Cstf2t, Ctnna1, Ctnnbl1, Ctr9, Ctsl, Dazap2, Dis3l2, Dpp3, Dpp6, E2f2, Ehmt2, Eid2b, Elp4, Fancc, Fbh1, Fbxw9, Gabpa, Gadd45a, Gas6, Gng10, Gpm6b, Gpn2, Gprasp3, Gramd4, Hdac11,
Hivep3, Hoxa10, Hsd17b4, Hsph1, Htatip2, Ift52, Il12a, Ing1, Kank2, Krt222, Lgmn, Lix1, Lrguk, LTO1, Lurap1, Lyrm2, Map1lc3b, Mcrip1, Mip, Mlxipl, Mob1a, Mgat2, Nbdy, Nkg7, Nudt16,
Oaz2, Osbpl1a, Parva, Pcdhga11, Pdcd6, Peg10, Pip4k2c, Pir, Pak1, Plb1, Plcd1, Plce1, Plekhm2, Pold4, Polr2a, Ppp1r9a, Ppp2r5c, Prnp, Psmg3, Ptpra, Ptprd, Qng1, Rab11b, Rab13, Rab27b,
Rab33b, Rara, Rbm8a, Ring1, Riok2, Rnd3, Rnf135, Rps27a, Rtkn2, Selenop, Septin10, Aig1, Sap130, Sf3b6, Sh2d4a, Shc1, Skp1, Slc25a38, Sprtn, Stambp, Stip1, Stom, Sytl2, Tent5c, Ticrr,
Tle3, Tm6sf1, Tmem121, Tmem141, Tmem168, Tmem205, Tomm34, Tpp2, Tspan13, Tubb4b, Vps26c, Vta1, Wdpcp, Wwp2, Xrn2, Zfand2a

Down-regulated or lower (156):
Aldoa, Rcsd1, Tma16, Asb10, Sh2b1, Dnhd1, Vapa, Pgm1, Ing2, Spns2, Mapk12, Spcs2, Pfkm, Pigq, Tpm1, Zmiz2, Zdhhc5, Kcnj11, Tcof1, Cnbp, Cacng6, Trim54, Ddx23, Apbb3, Htatsf1,
Ganc, Mapda, Acta1, Marchf5, Ndrg2, Cacna2d4, Trpt1, Ryr1, Myoz1, Ldb3, Slc16a10, Rab7, Farsb, Rnf126, Dnajc21, Rnf130, Abcf2, Srcin1, Smim36, Pdlim5, Tigar, Lpin1, Slc16a3, Cplx1, Naa50,
Popdc1, Chd7, Rars2, Slc38a4, Ccdc6, Tex53, Bhlhe41, Ccl25, Kif1c, Snrnp35, Camta2, Asb8, Gpc1, Itgb1bp2, Rpn1, Ybx3, Zbtb16, Prkag3, Golph3, Rnf139, Nexn, Psd3, Golm1, Memo1, Sgca,
Ttn, Usf3, Gyg1, Rabgef1, Rtn4r, Ckm, Tnnt3, Ap4s1, Sorbs3, Pygm, Eef2k, Hdgf, Ppm1j, Speg, Ppp2r5d, Gpr157, Fam53a, Grm2, Catsper4, Irs2, Ksr1, Npepl1, Chd2, Ppp2r2d, Adra1d,
Srf, Ybx1, Mylk2, Med9, Rilpl1, Vps4a, Unc45b, Tbc1d19, Pter, Tecpr2, Abhd16a, Ubac2, Cers1, Smox, RNASET2, Jph2, Gapdh, Cdc34, Rap1gds1, Stat5b, Dnajb5, Myom1, Ciart, Rergl, Slc30a2,
Rabep2, Ankrd34b, Synm, Cdkal1, H3c13, Sypl2, Cpeb4, Tnni2, Tekt1, Fndc9, Gnat2, Cd27, Tmem38a, Ubald1, Neto2, Lrrc28, Unc5cl, H6pd, Ube2d3, Odc1, Cyb5b, Ampd1, Smtnl2, Rxra, Khdc4,
Dpy30, Myl1, Dagla, Vezf1, Eno3, Prr33
